Organism: Homo sapiens
Source: Harmonizome dataset LINCS L1000 CMAP CRISPR Knockout Consensus Signatures
Set type: gene perturbation
Association: gene-gene associations by differential expression of gene A following perturbation of gene B
Measurement: gene expression by L1000 assay

Increased expression (250):
ADO, MICAL2, SPINT2, LSM5, PLA2G2A, TARP, EPCAM, TGM2, FBP1, TACSTD2, RAD23B, SPTSSA, PCP4, CSGALNACT1, CST3, EIF1AY, KDM5D, ANXA3, CTSH, SLC44A4, IFI6, NUDT9, CD9, SH3YL1, RDH11,
RAB25, TSPAN8, SPOCK1, MSMB, ANOS1, LTF, RPS6KC1, GALNT3, RPS4Y1, SFTPB, GALNT12, PHACTR2, LGR5, TPD52L1, CD2, CDS1, NKX3-1, EGR2, SERPINB9, SERINC5, OLFM4, RGS10, ATP8A1, RRAGA, APLP2,
ASF1A, FGL2, GREB1, PPP3CA, AGR2, CADM1, PLN, KYNU, FYB1, LGALS2, GSTT1, SFTPA2, MMP1, WDR7, KLK2, MAP7, FUCA1, HLA-DMB, HSD11B1, CCR7, CTSS, SLC25A46, AKAP7, CCR2, ENC1,
GUCY2C, SLC39A6, SFRP4, SORL1, MLPH, SH3BGRL, TSPYL5, SELL, AMD1, IFITM1, COCH, MICU2, GPX2, RFK, GRB14, AMACR, TCEAL1, SLC27A2, MNDA, GZMK, CCND2, PRKACB, ARPC5, BASP1, CD52,
SFTPD, GCNT1, ARPP19, HS3ST1, CKAP2, CDK19, SORBS2, PAK1, SFTPC, HACD1, PRKCZ, SIRT3, LGALS1, CCR1, LANCL1, SLC35A1, DHRS7, SIDT2, CYBB, LYZ, TMSB15A, KCND3, UBE2N, CEACAM5, SERPINE2,
TCAF1, GTF2H5, IGSF6, TMEM106B, SEC23A, PPP2R3C, SRC, FCER1A, REEP1, SLC37A4, HS2ST1, CKS2, CST1, AMH, TIMP1, TIGAR, BNIP3, TFEC, HBB, AMIGO2, ME1, MMP12, CEACAM6, NRGN, ARMCX6,
TMEM165, THAP12, NUDT4, CYP2B6, PRPF4, KLK3, IL2RG, CEMIP, NDNF, RWDD1, STEAP1, NFE2L3, CUX2, ANGEL2, NEDD9, DYNLT3, MYO5C, ZNF184, DHRS2, SLC1A1, LILRA2, HOXB13, MAD2L1, FRY, PPM1H,
S100A10, PFDN4, THYN1, SLC33A1, SAMHD1, AQP4, ITK, ZNF226, CTSZ, IFI30, PSD3, TMEM158, TNFSF13B, MRPS28, PSME1, TFF1, WWOX, MARCO, MOCOS, CXCL11, CD55, EPHB2, CLEC7A, GRSF1, QPCT,
MUC5B, LPXN, DNAJC15, RALGAPA1, NRBF2, DENND1B, ALDH2, FZD5, PRF1, SEPHS1, CAMK2N1, CNOT8, NKX2-1, TMPRSS2, GSTA4, RAP1GDS1, AKAP11, CHN2, CCNB2, INHBA, GPRC5A, CENPU, CD1E, CSTF2T, EIF4E,
GLO1, PTGER4, GATA6, FOLH1B, ARL6IP5, SCGB1A1, SLC6A14, CD3D, CCNI, NCF2, TSPAN6, ACTR2, ANXA6, WWTR1, AXL, RHOB, R3HDM2, OAZ3, CLEC4A, TSPYL1, DDHD2, LST1, SELENOT, NPC2, HTATIP2

Decreased expression (249):
HSPB1, CHAC1, CXCL14, ASS1, XIC, PEG10, KRT14, CRABP2, ATF3, LYPD1, SERPINB2, TXLNA, S100A7, MT1E, SCGB2A1, CSRP2, ECM1, CA12, PDZD2, DEFB1, SCGB2A2, SSBP2, PELI1, SCGB1D2, PCK1,
RND3, ANPEP, RGCC, MT1X, TUBB2B, TRIM29, S100A9, DOK5, SGCE, PFKFB3, ZNF395, CHN1, TUBB2A, MEIS1, DAXX, SPINK1, GATM, BBOX1, PI3, CXCL8, KRT5, FGB, KLK10, MT1F, RGS16,
OPHN1, SST, FCGBP, MGLL, ALB, MAGEA3, SPRR1A, KLK5, C3, SPRR2B, SPRY1, KLK7, PITX3, HSPA6, PABPC4, RRAGD, NES, SCD5, STC1, ROBO1, CXCL12, OXTR, TWIST1, SERPING1, PDGFD,
KCNJ2, HOXB2, BTG3, OLFML3, CLTB, STC2, ADIRF, PDZK1IP1, MT1G, HSPA1A, TFPI2, TIMM17B, BEX1, SPRY4, KLK8, SPRED2, LCP1, GREM1, PLK2, CLDN10, SOD2, CD248, ALDOB, TP53BP2, ANKRD11,
POU2AF1, MXRA5, ETFB, CFB, GNG11, VNN1, NOLC1, PODXL, SPRR1B, HSPA2, MUC16, BHMT2, GRB7, CLEC2B, FABP5, MAGEA1, DIPK1A, CBS, RTN2, EIF5, TSPAN3, IL17RB, EMX2, LRIG1, SLC43A3,
DYNLL1, EMP1, FGL1, OLFML2A, DDX3X, TPST1, PLVAP, SWAP70, SLC75A1, TENM3, CALML3, FLT1, NPR1, TERT, SLC2A6, PLPPR4, FBXL12, KLK11, KRT16, PTN, TMT1A, IGF2BP2, AHCY, ZFHX4, TNFAIP6,
PCDH17, CTSG, C1S, RUNX1T1, CX3CL1, CRABP1, SYNM, GRAMD2B, CP, ANK2, GBA1LP, MEN1, UCP2, CRCT1, DDR2, GPRC5B, PLS3, ITM2C, GAS6, ZSCAN18, HSPB8, ASCC2, PCOLCE2, MID1, ITIH5,
CNN3, AKAP8, KLK6, SUPV3L1, TIMP2, PDGFRA, FOS, SASH1, HEY1, CRYAB, EIF6, DSG3, PSCA, A2M, RGS5, TCTA, RAB13, MMD, GPM6B, SERPINB4, MT1H, MMP19, MXI1, PCOLCE, SPON2,
NFATC4, L1CAM, BHLHE41, EPS8L1, MECOM, KRT6B, MFAP5, RGL1, QPRT, RNPS1, DAAM2, APRT, ALDH7A1, TYRP1, ZNF91, TCEAL9, RNF44, CFI, TSPAN12, TCTN2, CPNE1, TIMP3, CSF1, ADAMTS1, SEMA3A,
AGAP1, H1-2, KRT15, FJX1, DUSP1, JMJD6, PTPRZ1, SDC3, ADRA2A, SPRR3, STX4, CHRNA3, USP9X, PPP2R2B, POSTN, SERPINA6, PLIN1, CDH6, ADAMTS5, TTR, BRD4, SLC2A5, RHCG, KRT6A

Gene list: RXRA
retinoid X receptor, alpha. Retinoid X receptors (RXRs) and retinoic acid receptors (RARs) are nuclear receptors that mediate the biological effects of retinoids by their involvement in retinoic acid-mediated gene activation. These receptors function as transcription factors by binding as homodimers or heterodimers to specific sequences in the promoters of target genes. The protein encoded by this gene is a member of the steroid and thyroid hormone receptor superfamily of transcriptional regulators. Alternative splicing of this gene results in multiple transcript variants. [provided by RefSeq, May 2014] (NCBI Entrez Gene Database, 6256)
Link: https://ncbi.nlm.nih.gov/gene/6256
